Organism: Homo sapiens
Source: Enrichr library L1000 Kinase and GPCR Perturbations
Set type: genes differentially expressed after knockdown, knockout, mutation or overexpression of the named gene
Resource: https://clue.io/

Up-regulated or higher (300):
ABCD1 ACE ACSBG2 ACTR6 ADAM30 AFF1 AGAP2 ALDOC ALOX12B ANKRD12 ANKRD6 AP3S1 APC2 ARHGAP32 ARHGAP35 ARHGEF17 ARPIN ARSD ATP4A ATXN2L B3GALT1 B3GALT5 B3GNT4 BABAM1 BCL2
BEAN1 BLTP3B BLZF1 BMPR2 BMX BOK BTBD7 BTN2A3P C10orf95 C3AR1 C3orf36 C5AR2 CASP10 CCDC40 CCNA1 CDH15 CDK3 CDKN2A-AS1 CDX4 CFAP410 CFB CHD2 CHRNA4 CLDN14 CMKLR1
CMKLR2 CNNM1 COL14A1 COPS5 CRACDL CREG1 CSF2 CSHL1 CST2 CST8 CTAG2 CYRIA CYRIB DGCR5 DMP1 DNAAF1 DUX1 DYNC1I2 DYSF EDA EFNB1 EIF4A2 EPB41L4A-DT EPN1 EPO
ERG28 ERP44 F2RL2 FAM163A FAM215A FASTKD4 FBXW10B FCN2 FETUB FFAR3 FGF6 FLT4 FOXK2 FRMPD1 FZD9 GABPA GADD45A GAPDHS GATA2 GEMIN7 GHRHR GNG13 GNRHR GOLGA8G GPR135
GPR137 GPR162 GPR25 GPR4 GPR68 GRIK1 GRIK4 GRIN1 H2AC15 HAPLN2 HCG26 HCG9 HDLBP HSF4 HTR4 IBA57 IFNA6 IFNW1 IGLV4-60 IL17B ITGA2B JAK3 JHY KCND2 KCNH2
KIF17 KLF17P1 KLHL1 KRT8 LARGE1 LBX1 LINC02249 LOC100294145 LOC100507164 LOC157562 LOC220077 LOC257152 LOC647070 LOC79999 LRRTM2 LZTS1 MAGED2 MAP1A MAPK4 MASP2 MC3R MCAT METTL5 MFSD11 MGAT3
MGAT5 MIP MOGAT2 MPIG6B MPRIP MRNIP MRPL41 MSH3 MSI1 MTMR8 MUC8 MYCNOS MYH14 MYH15 NAT8B NBR2 NELFE NEU2 NEUROG3 NOP14-AS1 NOS1 NPHP1 NPY2R NPY6RP NR2C2
NRXN1 NTN3 OPRK1 OPRL1 OPRPN OR7C2 OR7E87P ORC4 OTOF PARP11 PBOV1 PCDHA10 PCDHB6 PCDHGB5 PCLO PDIA6 PHAF1 PIGB PIK3R2 PJA1 POFUT2 POM121L2 PPARA PPIAL4A PPIEL
PRKN PRP4K PRR14 PRSS50 PSD3 PSMA1 PSMD5 PTPN21 PTPRH PYCARD RAB15 RAI1 RALYL RARB RARS2 RASGRP2 RBMXL2 RBPJL REM1 RFX1 RING1 RNASET2 RND2 RNF24 RPL23AP7
RRP8 RYBP SCO2 SCYL2 SDHD SDS SLC14A2 SLC15A1 SLC19A4P SLC30A4 SLC4A5 SLC5A7 SLC7A9 SLPI SMCP SMG7 SMUG1 SNRNP35 SPI1 SPTBN5 SRGAP3 ST7L STAT2 STX12 TAPBP
TBC1D17 TBKBP1 TBX19 TBX5 TEAD3 TF TGFB2 TLX2 TMC7 TMEM259 TMEM267 TMEM53 TNFSF10 TNK2 TNS4 TOX4 TPSD1 TRAPPC13 TRAV8-3 TRBV10-2 TRIM21 TRIP4 TRIT1 TRPC2 TSHB
TSPAN2 TTC22 TTC38 TTPAL TUBB7P TXLNG UFD1 ULBP1 USP27X VPS50 VSX1 VWA1 WIF1 WIPI1 WNT1 XIAP XRCC1 ZBTB22 ZBTB39 ZFTRAF1 ZKSCAN5 ZMAT5 ZNF205 ZNF480 ZNF665

Down-regulated or lower (300):
SEPTIN11, SYNE1, RAF1, CSTF2, TRAF2, SRSF2, DVL1, SGCD, MYG1, ASIC1, ATAD3A, CORO7, MYO10, ASF1B, STX10, KCNK7, COL7A1, IL36A, ADRA1B, MCPH1, CLTA, THAP11, TUBGCP3, KDM4D, UBE2O,
NOL9, DDAH2, TCL6, PPP4C, TGFBRAP1, PEAK1, NUP88, LINC01963, GFER, KANSL2, USP39, ARMC6, LRRC14, CCDC9, DDX39A, CDKN2D, ZBTB7A, EMC1, ZBTB6, TOP2A, ZNF35, LDHC, SS18L1, UBN1, TESPA1,
LY6E, PCLAF, POLR2H, SRPX2, COTL1, PGRMC1, ZNF197, SNORA21, ZNF324B, LRRC40, OSBPL3, WDR4, ANKRD28, POLD1, MLEC, ZNF75D, GPN3, HGH1, EIF2B1, LY86, TMPO, ENTPD2, SNAP91, NSUN7, SETD2,
RPS12, MRPS34, ZNF428, HAUS5, SIRPB1, ANXA2P1, LSM14A, CDK2, PGK2, PARVB, UMPS, TRMT5, MRPS7, KRT32, VIPR1, CHRD, MSL3, PPM1G, BRF1, SMARCC2, HIVEP3, PSMB10, IGHV5-78, WNT16, RNF8,
DVL2, TUBGCP2, ADAM20, ANXA2, AKAP7, CRCP, LIMK1, GMEB1, RPL41, CCR1, PTGDR, CDK1, PLA2G2E, PRKAG1, COX16, NAT10, NDUFB7, NAALADL1, CSNK1G2, OXA1L, TOP3A, CNIH3, EZH2, BACH1, NCAPH,
TPST1, CD300C, YBX1, GFRA3, PLCH1, SGF29, UBTF, DDOST, EBI3, CCT2, KPNA1, WDR74, CNP, KRT33B, QPCTL, MRTFB, CYB561D2, CHAF1A, SYT1, UBA3, H2BC13, AKAP4, MSL2, LARP4B, NABP2,
NCAPH2, DENND2D, RAB11FIP5, OPA1, HDAC3, PPARD, HMGB1, KCNAB3, CNTNAP2, RGS13, EEF1A1, SMG6, RNPS1, KRT35, DCTN3, HRH3, BIRC5, ZNF770, TCEA1, TLE6, CCDC134, MRPL48, OR12D2, GPD2, SYNCRIP,
RPS23, FOXM1, HECTD4, FLJ11710, MCM3, CLDN11, RFC5, CDC20, SCNN1B, IPO7, TIA1, AXL, HMGB3P1, RPL39, CNTRL, LRRC36, TMEM248, TNFRSF1A, PMS2P1, TASOR2, KIF14, PAK2, TRMT44, BRF2, TSSK1B,
MRPL12, ZC3H4, MARF1, KIF18A, RRP7A, HJURP, MCM9, PRPS1, MRPL58, FUT2, IKBKE, BANF1, VLDLR, GLI1, AMZ2, LDLRAP1, NIF3L1, GNB1L, TACC1, UNG, NAT9, NKAIN1, EXOSC2, RPL12, ZNF613,
SUCLG2, NKIRAS2, NAV3, VWA7, S100A6, LTA4H, TIMELESS, DIAPH3, FAF1, HNMT, SUMO2, DMAC2, LINC00837, DPM2, ERAP2, VDAC3, RGSL1, PSMB5, LRRFIP2, POLR3K, PAPSS2, DKFZP434A062, MTF2, SLC25A11, FBN1,
GUCA1B, TRPM3, FTL, P2RX5, PHC3, LOC399904, WWP2, TPSG1, EEF2KMT, PRSS1, USP3, PLK4, UBE2C, IL3, FNTA, BCCIP, ZPR1, RPS18, PEMT, CYLC1, NDUFAF3, ZNF473, TIMCC, C1orf159, RFPL2,
ANKRD2, CUL3, MSN, ECEL1, LRRC20, DCAF15, NUBP1, PRDM5, SRSF1, TNFSF8, SH3GL1, MSH6, PRKAR2A, RPL23A, ADAMTSL4, TBXT, MUTYH, LOC145678, CDC7, PLK1, PRDX1, KPNA2, RIF1, PSMD13, OCLM

Gene list: EMR1 knockdown 96h A549
